Organism: Homo sapiens
Source: Harmonizome dataset LINCS L1000 CMAP CRISPR Knockout Consensus Signatures
Set type: gene perturbation
Association: gene-gene associations by differential expression of gene A following perturbation of gene B
Measurement: gene expression by L1000 assay

Increased expression (249):
PEG10, MAP7, SMURF2, PCP4, ZBTB38, PLK2, GNAS, GNA11, PHACTR2, PDGFC, MEIS1, WT1, SLC38A1, DYNLL1, TPSAB1, ADGRF5, CHI3L1, NR3C1, ZNF91, MMP9, MICAL2, DKK1, DEGS1, HLA-DQA1, AMIGO2,
FTH1, KLHL21, CLGN, GADD45A, MEIS2, IPO13, ARMCX2, NELL1, SEMA3C, CITED2, SCGB2A1, ATP13A3, SPATA20, FOLR1, CDR2L, PTP4A1, MAMLD1, REG1A, COL4A5, AKAP8L, TIMM22, CCND1, MECOM, BRD4, SNCA,
TIMP1, NMU, EFNB2, ATP8A1, ERBIN, EPHA4, TOB1, IL11, ARHGAP29, FOSB, NCKAP1, ODC1, ZDHHC11, ANXA3, CXCL9, TGFB1, AMPD3, HBD, KIF5B, TSPYL5, MRPL12, NPY, GATA2, CEACAM8, TFPI2,
EPS8, ZSWIM8, CPE, EREG, SOS2, CDC34, UCP2, DVL1, CADM1, DUSP2, ROCK2, H2BC12, LDOC1, ESF1, MCOLN1, MBD1, ID1, SNAI2, H1-2, NRIP1, PRG2, PIEZO1, ZCCHC14, CEBPA, TIMM9,
CNTN1, CLC, MGAT4B, BRD2, RGS5, DDAH1, GALC, AGO3, PSMF1, UBE2M, AREG, PEG3, TMEM158, MYBL1, AMOTL2, BAZ2B, SERPINB2, NIBAN1, RNF115, SYNJ2, RPRD2, HDAC9, CDKN3, WASL, CUX1,
CCDC85B, IL13RA2, SMAD7, CAMSAP2, CPB1, PPP1R15A, KEAP1, CHN2, CCN3, ANKRD12, SGK1, MN1, RASGRP3, EGR1, CLDN4, DEFA4, CXCL10, SMTN, MIR22HG, ERBB4, RBCK1, ATP2B2, BPI, DCBLD2, ST18,
MET, SORT1, EHF, GATA6, PDPK1, NPR1, SGMS1, PER3, RRS1, GSK3B, HOXB2, SPAG9, GLS, INPP5A, CRISP3, MGAM, ZFHX3, AGAP1, ZNF148, DAB2, NBPF10, POLG2, EPAS1, SMS, FAM117A,
NAA15, CST3, FOXF1, ATP5F1E, TYMS, G0S2, MB, METTL5, CREB1, FST, CHKB, BBX, KRI1, ASAP2, PERP, RGCC, FNBP1, CALB1, SCARB2, IPCEF1, ATP2B1, ADARB1, EPHA2, DENND4B, KMT5B,
DLGAP4, ELF4, TRIM28, ATP10D, ZNF512B, BCAT2, PABPC4, PLEKHM2, ARID1A, RERE, GPX4, MAPKBP1, MS4A3, ADGRE5, UBE2S, TXLNA, AGRN, ADCY1, PXDC1, IDH3B, DUSP10, CHN1, SIK1, AGPAT5, GNL2,
PRKCI, DNMT1, LDLRAD4, ZEB1, EXPH5, YRDC, PLXNB2, SLC39A8, SYNE1, NOP56, DDX39A, TPM1, NXF3, ROCK1, PDE8A, DACH1, RNF6, PLAAT1, MOSPD1, KLK5, APPBP2, TASOR, SGCB, TRIM24

Decreased expression (248):
FABP4 AQP3 SCD CRYBG1 DHCR24 KRT15 PUF60 CHEK2 CXCL14 EIF5A MYBPC1 HILPDA SRPX2 ABCA8 FABP7 C1S CXCL12 SPARC CXCR4 EMP2 XPO7 TFPI CASP2 KRT13 LY6D
TMEM100 PI3 AEBP1 THBS2 C1R ANOS1 SMCO4 MARCKS CCNF LRP4 SRPX AKR1B10 SPINK5 ASS1 CRIP1 DEPP1 TCIM GPM6B TXNDC9 S100P OPHN1 IFI16 ARPP19 SLC1A1 BGN
FAR2 JPT1 TPD52 NNMT NDN WNT5A PRR5 CFD SERPINB3 DDX11 HEY1 AK4 SPRR3 JAM3 MAGEA3 ISG20 HS3ST1 PTPRN2 SERPINB4 COL3A1 GABRP ISLR PLP1 DDIT4 COL5A2
FCGBP UQCRC2 ID4 CBR3 MAFB EIF4EBP1 SPINT2 PELI1 KLK13 IGFBP4 PMP2 TRAF3IP2 PIR ELF3 CSTA PPL COLEC12 KRT17 PARN HPGD SERPING1 BHLHE41 AQP1 SERPINF1 LGALS13
IL2RG INSIG1 CDH1 DIO2 TMEM176B C3 PITX3 IFIT3 RAB20 PDIA6 CASP10 TMT1A DAPK1 C8orf33 CIAO3 FGFBP1 ARHGDIB COL11A1 FABP5 MIA CHI3L2 CARMIL1 CD59 GOLM1 TSPAN7
NMB CNDP2 HEATR1 FADS1 CARHSP1 NTRK2 SERPINA3 ABLIM1 CDH3 PDZK1IP1 PPARG RCBTB2 GAS1 S100A7 ADAM12 PCSK5 IDI1 MYO1C HSPA6 FXYD3 FBLN1 RBBP4 NRN1 MUC5B PLAT
BAMBI PTPRZ1 VPS28 SRD5A1 SDC1 ADPGK ANG KCNMB4 MSRB1 RPL39L ADGRG1 SNRNP25 MME MMD CALCA PIP USP7 LY6E SKIC8 FDFT1 MMP11 FZD5 MT1X CASP1 GPRC5A
CH25H TTN EEF1A2 GAL SREBF1 UGT2B28 SORD MCM5 ABCG2 SPARCL1 TMEM176A CTSK IKBKE GPX2 CEACAM7 LAPTM5 PSAT1 CRELD2 PDZK1 MAL HMGCS1 HEPH MAGED2 ZFP36L2 TFF3
SERPINB6 CX3CL1 TXNIP EFEMP2 CYB5A SFRP4 TRIM22 CFI GCNT3 ELOVL6 PGD GATM CEACAM5 CEL CRNN BACE2 FMO1 NID1 TGFBR3 KRT14 CDK2 GMDS TNFAIP6 NIPSNAP1 SPRR2B
EEF1D TMPRSS11D MALL LCP1 CDC42EP4 VEGFD FMO2 LUM TSPAN3 PAPSS2 PDGFRL ALDH9A1 CASP7 SRSF5 COL6A1 TALDO1 ANXA2P2 SVEP1 FBP1 APOD PEX2 PAQR4 NOLC1

Gene list: RSL1D1
ribosomal L1 domain containing 1.  (NCBI Entrez Gene Database, 26156)
Link: https://ncbi.nlm.nih.gov/gene/26156
